Organism: Mus musculus
Source: Enrichr library RNA-Seq Disease Gene and Drug Signatures from GEO
Set type: genes differentially expressed between conditions of a GEO RNA-seq study
Resource: http://www.ncbi.nlm.nih.gov/geo/

Up-regulated or higher (496):
Resf1, Bltp1, 6820431F20Rik, Washc4, Abcb1b, Abce1, Actn4, Actr2, Aebp2, Aff4, Ago2, Agps, Ahctf1, Ahnak, AI314180, Akap11, Ankrd17, Ankrd28, Anp32b, Anp32e, Ap1g1, Apaf1, Api5, Arfgef1, Arglu1,
Arhgap11a, Arhgap29, Arhgap35, Arhgap5, Arid1a, Ascc3, Ass1, Atm, Atp11b, Atp13a3, Atp5mk, Atp6v1a, Atrx, Bach1, Bbx, Bclaf1, Birc6, Bmpr2, Bod1l, Bpnt2, Bptf, Brwd1, Btaf1, Bzw1, Cip2a,
Cacybp, Cald1, Canx, Casp8ap2, Cbx5, Ccdc47, Ccdc50, Ccng1, Cd2ap, Cd59b, Cdc14b, Cdc27, Cdv3, Celf1, Cenpe, Cenpf, Cep192, Chd1, Chd2, Chd8, Clcn3, Cltc, Cmah, Cnbp, Cnot1,
Cnot6, Col4a1, Col4a2, Cops2, Cox6c, Cox7b, Coxfa4, Cpsf2, Csde1, Ctnnd1, Cubn, Cul3, Cul4b, Nopchap1, Dcp2, Ddx21, Ddx3x, Ddx46, Ddx5, Ddx6, Dek, Dhx36, Dhx9, Dkc1, Dmxl1,
Dnajc10, Dnajc13, Dnajc7, Dnm1l, Dnttip2, Drosha, Dst, Dusp11, Efr3a, Eif1, Eif1a, Eif2s2, Eif2s3x, Eif3a, Eif3j2, Eif5, Eloc, Elovl6, Ep300, Ercc5, Esco1, Etl4, Etnk1, Exoc4, Exoc5,
Fam169a, Fam91a1, Far1, Fat1, Fbxo30, Fkbp3, Fmr1, Fnbp1l, Fubp3, Fus, Fxr1, Fyttd1, G3bp2, Gabpa, Gja1, Gls, Gm10052, Gm10288, Gm10335, Atp6-ps, Gm12191, Zfp987, Zfp991, Zfp988, Zfp985,
Zfp984, Zfp980, Zfp981, Zfp992, Gm15500, GM15662, Gm17131, Gm17132, Gm20716, Gm21596, Gm37515, Zbed6, Gm42669, Gm42785, Gm42927, Gm43540, Gm45038, Gm4631, Gm5641, Gm7536, Rps27a-ps3, Gm8935, Gmfb, Gnb1, Gnl3,
Golga4, Gpbp1, Gsto1, Gtf2a1, Haus6, Hdlbp, Hectd1, Hells, Herc1, Hif1a, Hmgb2, Hmmr, Hnrnpa1, Hnrnpa2b1, Hnrnpa3, Hnrnpd, Hnrnph1, Hnrnpm, Hnrnpu, Hook1, Hsp90aa1, Hsp90b1, Hspa5, Hspg2, Hsph1,
Huwe1, Igf2r, Ino80d, Ipo7, Iqgap1, Ireb2, Itgav, Jade1, Jarid2, Jmjd1c, Kat6b, Kif11, Kif15, Kif1b, Kif20b, Kif5b, Klhl13, Kmt2c, Knl1, Kpna3, Kpna4, Kpnb1, Ktn1, L1td1, Lama1,
Lama5, Lamb1, Lamc1, Larp4, Larp4b, Lefty2, Lin7c, Lrba, Lrp2, Lrp6, Lrpap1, Lrrc58, Lrrfip1, Lsm14a, Luc7l2, Luc7l3, Lyar, Macf1, Mak16, Man1a2, Map1b, Map3k7, Map4k4, Mapk1ip1l, Mat2a,
Matr3, Mbnl2, Mbtd1, Mdm2, Mdm4, Mdn1, Med13, Mga, Mib1, Mis18bp1, Mki67, Mlec, Mme, Morf4l1, Mreg, mt-Atp8, mt-Co2, mt-Co3, mt-Cytb, mt-Nd1, Mtf2, Mtpn, Mycbp2, Myef2, N4bp2,
Naa15, Naa50, Nanog, Nap1l1, Nasp, Nbeal1, Ncapg, Ncapg2, Nckap1, Ncor1, Nipbl, Nktr, Nol8, Npm1, Nrdc, Nsd1, Nucks1, Nudt4, Nufip2, Otud4, Otud6b, Pabpc1, Papola, Parg, Pbrm1,
Pcf11, Pcm1, Pdia3, Pds5b, Peg10, Peg3, Perp, Pgk1-rs7, Phf3, Phip, Pikfyve, Pkn2, Plekha1, Plk2, Plod2, Plxna1, Pmaip1, Polr2a, Ppip5k2, Ppp1cb, Ppp4r2, Ppp4r3b, Prdx1, Prpf4b, Prpf40a,
Prr14l, Prrc2c, Psma4, Psmc6, Psme4, Ptbp3, Pten, Ptp4a1, Ptp4a2, Ptpn11, Ptpn14, Pum2, Pum3, Qki, Rab18, Ranbp2, Rbm25, Rbm39, Rbpj, Rc3h2, Rev3l, Rex2, Rfc1, Ric1, Rif1,
Rlim, Rnf17, Rpl10-ps3, Rpl14-ps1, Rpl17-ps8, Rpl22, Rpl22l1, Rpl36a-ps2, Rpl38-ps2, Rpl4, Rps24, Rps27a, Rps27a-ps2, Rrbp1, Rsf1, Rybp, S100a10, Sbno1, Scaf11, Sdc4, Selenot, Senp6, Serbp1, Serinc1, Set, Setd2,
Setd5, Setx, Sgo2a, Skil, Slc19a2, Slc25a36, Slc25a4, Slc35a3, Slc38a4, Slf2, Slk, Slmap, Smarca5, Smarcad1, Smc1a, Smc2, Smc3, Smc4, Smc5, Smchd1, Smg1, Son, Sp1, Sptbn1, Srek1,
Srp54a, Srrm2, Srsf10, Srsf5, Ssb, Ssbp1, Ssr3, Stag1, Strbp, Strn3, Sumo1, Supt16, Suz12, Syncrip, Taok1, Tardbp, Tasor, Tasor2, Tax1bp1, Tbx3, Tcerg1, Tead1, Tet1, Tet2, Tex15,
Tfcp2l1, Tfpi, Thoc2, Tjp1, Tm9sf3, Tmem38b, Tmem72, Tmtc3, Tmx3, Tnks, Tnks2, Tnpo1, Tnpo3, Togaram1, Top1, Tpr, Tpt1, Tpt1-ps3, Tra2a, Trim33, Trim71, Trip12, Trp53inp1, Trpm7, Ttc3,
U2surp, Uba3, Uba6, Ube2q2, Ube2v2, Ube3a, Ubr3, Ubr5, Ubxn7, Uhmk1, Uso1, Usp15, Usp24, Usp34, Usp47, Usp9x, Utp20, Vps13a, Vps13b, Wapl, Wdr26, Wdr35, Wnk1, Wsb1, Xiap,
Yme1l1, Ywhab, Ywhaz, Zbtb10, Zc3h11a, Zdbf2, Zdhhc21, Zfp266, Zfp365, Zfp518a, Zfp534, Zfp600, Zmat3, Zfp106, Zfp292, Zfp462, Zfp568, Zfp638, Zranb2, Zzz3

Down-regulated or lower (499):
2410002F23Rik, Dpp3, Creb5, Aamp, Aars1, Abcf2, Acly, Aco2, Actb, Actg1, Adh5, Adsl, Ahcy, Akr1a1, Akr1b1, Aldh18a1, Aldoa, Alyref, Anapc5, Apoe, Aprt, Asns, Atf4, Atic, Atp1a1,
Atp5f1a, Atp5f1b, Atp5f1c, Atp5mc1, Atp5po, Aurka, Bsg, Btf3, Bub1b, Grcc10, C5ar2, Cad, Calm2, Calm3, Calr, Cand1, Capns1, Ccdc107, Ccnb1, Ccne1, Ccnf, Cct2, Cct3, Cct4, Cct5,
Cct7, Cct8, Cdc20, Cdca7, Cdk1, Cdk4, Cdt1, Cfl1, Chaf1b, Chchd10, Chchd2, Clns1a, Clta, Cox4i1, Cox7c, Cs, Csrp2, Ctnna1, Ctrc, Dctpp1, Ddb1, Ddx39a, Ddx39b, Ddx54, Dhcr24,
Dhx30, Dnah14, Dnajc11, Dnmt1, Dnmt3l, Dohh, Dppa5a, Dusp9, Dut, Eef1a1, Eef1b2, Eef1d, Eef1g, Eef2, Eftud2, Ehmt2, Eif2b5, Eif3b, Eif3c, Eif3d, Eif3g, Eif3h, Eif3i, Eif3k, Eif3l,
Eif4a1, Eif4a2, Eif4a3, Eif4b, Eif4g2, Eif4h, Eif5a, Elob, Eno1, Exosc2, Farsa, Fasn, Tbrg4, Fdft1, Fdps, Fgf4, Fkbp4, Fkbp8, Flna, Fth1, Ftl1, Fxr2, Tbrg1, G3bp1, Galk1,
Gapdh, Gars1, Gart, Gcn1, Gdi2, Gemin5, Get3, Glrx3, Gm10076, GM11518, Uba52rt, Impdh2-ps, Gm15427, Gm15536, Ubb-ps, Rpl35rt, Gm4735, Ahcyl, Gm5113, Gm8730, Gm8797, Gm9493, Gnl3l, Got1, Got2,
Gps1, Gpx4, Gsta4, H1f1, H1f2, H1f3, H1f4, H1f5, H2ac11, H2ac12, H2ac13, H2ac15, H2ac20, H2ac25, H2ac4, H2ac6, H2ac7, H2ac8, H2ax, H2az1, H2bc11, H2bc12, H2bc13, H2bc14, H2bc15,
H2bc3, H2bc4, H2bc6, H2bc7, H2bc8, H2bc9, H2bc18, H3c1, H3c10, H3c11, H3c2, H3c3, H3c4, H3c6, H3c7, H3c8, H4c1, H4c11, H4c12, H4c14, H4c16, H4c2, H4c3, H4c4, H4c6,
H4c8, Hes7, H2ac10, HIST1H2AP, H2bc22, H4c18, H2ac18, H2ac19, H3c13, H3c15, Hmbox1, Hmga1, Hmgcr, Hmgn1, Hnrnpf, Hnrnpl, Hsp90ab1, Hspa4, Hspa8, Hspa9, Hspb1, Iars1, Idh2, Igfbp2, Iho1,
Impdh2, Ipo5, Isyna1, Kars1, Kdm5b, Kpna2, Lars1, Lars2, Lbr, Ldha, Lefty1, Lrrc59, Marcksl1, Mars1, Mcl1, Mcm2, Mcm3, Mcm5, Mcm6, Mcm7, Med23, Mfge8, Mif, Mkrn1, Mrpl15,
Mrpl28, Msh2, Msh6, Msmo1, mt-Co1, Mtch2, Mthfd1, Mthfd2, Mybl2, Ncapd2, Ncaph2, Ndufs2, Ndufs7, Nif3l1, Nip7, Nlrp12, Nmd3, Nme2, Noa1, Noc2l, Nono, Nop2, Nop53, Nop56, Nop58,
Nucleolin, Nup133, Nup205, Nup62, Oaz1, Odc1, P4hb, Paics, Park7, Parp1, Pck2, Pcna, Pdk1, Pebp1, Pes1, Pfas, Pfkl, Pfn1, Pgam1, Pgk1, Phb1, Phb2, Phgdh, Gpi1, Pim3,
Pkm, Pmm1, Pold1, Polr1b, Polr2c, Pou5f1, Ppa1, Ppan, Ppia, Ppp1ca, Ppp1cc, Ppp2r1a, Ppp4c, Prdx2, Prdx6, Prmt7, Psat1, Psma7, Psmb3, Psmb4, Psmb6, Psmc3, Psmc4, Psmd13, Psmd2,
Psmd4, Ptbp1, Ptcd3, Ptma, Puf60, Pycr2, Qars1, Rabggtb, Rack1, Ran, Rangap1, Rbbp4, Rbbp7, Rcc2, Rnf225, Rnps1, Rpa1, Rpap1, Rpl10, Rpl11, Rpl12, Rpl13, Rpl13a, Rpl14, Rpl15-ps3,
Rpl18, Rpl18a, Rpl19, Rpl21, Rpl24, Rpl27-ps3, Rpl27a, Rpl28, Rpl28-ps1, Rpl3, Rpl30, Rpl32, Rpl36, Rpl37a, Rpl37rt, Rpl38, Rpl39, Rpl41, Rpl5, Rpl6, Rpl7, Rpl7a, Rpl8, Rpl9, Rplp0,
Rplp1, Rplp2, Rpn1, Rpn2, Rps10, Rps11, Rps12-ps3, Rps12l1, Rps13, Rps14, Rps15, Rps16, Rps16-ps2, Rps18, Rps19, Rps2, Rps20, Rps21, Rps25, Rps26, Rps27, Rps28, Rps29, Rps3, Rps3a1,
Rps3a2, Rps3a3, Rps4x, Rps4l, Rps5, Rps6, Rps7, Rps8, Rps9, Rpsa, Rpsa-ps10, Rrm1, Rrn3, Ruvbl1, Ruvbl2, Sae1, Sars1, Scd2, Sdhb, Senp3, Sf3b2, Sf3b3, Sinhcaf, Slc16a1, Slc25a3,
Slc25a39, Slc25a5, Slc29a1, Slc2a1, Slc2a3, Slc3a2, Slc7a5, Slx1b, Smu1, Snf8, Snrnp200, Snrnp70, Snrpb, Sod1, Sptan1, Srsf1, Srsf7, Ssrp1, Stip1, Stmn1, Sumo2, Sympk, Taldo1, Tbl3, Tcp1,
Tdh, Tead2, Thop1, Timm23, Tkt, Tlcd1, Tmbim6, Tnpo2, Tomm20, Top2a, Tpi1, Trap1, Trim28, Ttyh1, Tuba1a, Tuba1b, Tuba1c, Tubb5, Tubb4b, Tufm, Txnip, U2af2, Uba1, Uba2, Ubb,
Ubc, Ube2s, Ubr7, Uck2, Uhrf1, Unc119b, Upp1, Uqcrc1, Usp5, Utp14b, Vamp3, Vars1, Vcp, Vdac1, Vdac2, Wdr1, Wdr18, Wdr5, Yars1, Ybx1, Ywhag, Ywhaq, Zfas1, Zfp101

Gene set: Ezh2 mESC tamoxifen induced Knockout GSE66814
Study: GSE66814
